Organism: Homo sapiens
Source: Enrichr library LINCS L1000 Chem Pert
Set type: genes differentially expressed after treatment with a drug or compound
Resource: https://clue.io/

Up-regulated or higher (37):
- ITGB2 (integrin subunit beta 2)
- RGS4 (regulator of G protein signaling 4)
- MFAP3L (microfibril associated protein 3 like)
- GAP43 (growth associated protein 43)
- RABGAP1L (RAB GTPase activating protein 1 like)
- CTSZ (cathepsin Z)
- NEFL (neurofilament light chain)
- CXCR4 (C-X-C motif chemokine receptor 4)
- GOLGA8H (golgin A8 family member H)
- NEFM (neurofilament medium chain)
- CLGN (calmegin)
- SORBS3 (sorbin and SH3 domain containing 3)
- C1QB (complement C1q B chain)
- FABP7 (fatty acid binding protein 7)
- GUCY1B1 (guanylate cyclase 1 soluble subunit beta 1)
- CHPT1 (choline phosphotransferase 1)
- ZNF318 (zinc finger protein 318)
- LAPTM5 (lysosomal protein transmembrane 5)
- PNMA2 (PNMA family member 2)
- AP2B1 (adaptor related protein complex 2 subunit beta 1)
- ANOS1 (anosmin 1)
- MLLT11 (MLLT11 transcription factor 7 cofactor)
- VSNL1 (visinin like 1)
- PTN (pleiotrophin)
- ETV1 (ETS variant transcription factor 1)
- SYNM (synemin)
- CHI3L1 (chitinase 3 like 1)
- DEFB1 (defensin beta 1)
- NR4A2 (nuclear receptor subfamily 4 group A member 2)
- SRGN (serglycin)
- SLC39A8 (solute carrier family 39 member 8)
- MEF2C (myocyte enhancer factor 2C)
- SFN (stratifin)
- F13A1 (coagulation factor XIII A chain)
- SPP1 (secreted phosphoprotein 1)
- STC1 (stanniocalcin 1)
- NR3C1 (nuclear receptor subfamily 3 group C member 1)

Down-regulated or lower (27):
AOPEP AREG CAV1 CHMP6 EMP1 FGB FGG GABRP GATA3 GNA15 HPGD IGHM ITGAE MAL NPY1R PCNA PHLDA1 PLCB4 PLS3 POLG2 S100A9 SERPINA1 SERPINB2 SPINK1 THBS1
TOX3 VCAN

Gene list: LJP009 HT29 24H-BI-2536-3.33
